Gene set: Pemigatinib_HepG2/C3A
Species: Homo sapiens
Database: Harmonizome dataset Tahoe Therapeutics Tahoe 100M Perturbation Atlas
Description: Pemigatinib perturbation in HepG2/C3A cell line (Tahoe Therapeutics)
Set type: drug perturbation
Association: gene-drug perturbation associations by differential expression of gene following drug perturbation
Measurement: gene expression by RNA-seq

Increased expression (100):
- IGF2 (insulin like growth factor 2)
- SERPINA1 (serpin family A member 1)
- SERPINE1 (serpin family E member 1)
- PLCB1 (phospholipase C beta 1)
- AKAP12 (A-kinase anchoring protein 12)
- ERRFI1 (ERBB receptor feedback inhibitor 1)
- PLOD2 (procollagen-lysine,2-oxoglutarate 5-dioxygenase 2)
- DCBLD2 (discoidin, CUB and LCCL domain containing 2)
- GBE1 (1,4-alpha-glucan branching enzyme 1)
- HSP90AA1 (heat shock protein 90 alpha family class A member 1)
- HSP90AB1 (heat shock protein 90 alpha family class B member 1)
- SVIL (supervillin)
- SAMD4A (sterile alpha motif domain containing 4A)
- HIVEP2 (HIVEP zinc finger 2)
- FNDC3B (fibronectin type III domain containing 3B)
- DTNA (dystrobrevin alpha)
- HSPD1 (heat shock protein family D (Hsp60) member 1)
- TRIO (trio Rho guanine nucleotide exchange factor)
- AHSG (alpha 2-HS glycoprotein)
- GRB10 (growth factor receptor bound protein 10)
- EIF1 (eukaryotic translation initiation factor 1)
- ATXN1 (ataxin 1)
- CRY1 (cryptochrome circadian regulator 1)
- EEF1A1 (eukaryotic translation elongation factor 1 alpha 1)
- GPC3 (glypican 3)
- CLIC4 (CLIC family member 4)
- MACF1 (microtubule actin crosslinking factor 1)
- KIF13A (kinesin family member 13A)
- PDE8A (phosphodiesterase 8A)
- EPAS1 (endothelial PAS domain protein 1)
- ITGAV (integrin subunit alpha V)
- FBXO42 (F-box protein 42)
- SRGAP1 (SLIT-ROBO Rho GTPase activating protein 1)
- LCOR (ligand dependent nuclear receptor corepressor)
- HSPH1 (heat shock protein family H (Hsp110) member 1)
- MED13L (mediator complex subunit 13L)
- ARIH1 (ariadne RBR E3 ubiquitin protein ligase 1)
- ESYT2 (extended synaptotagmin 2)
- PSME4 (proteasome activator subunit 4)
- LDHA (lactate dehydrogenase A)
- AFDN (afadin, adherens junction formation factor)
- CTNNA1 (catenin alpha 1)
- MYO1B (myosin IB)
- SOD2 (superoxide dismutase 2)
- SPTBN1 (spectrin beta, non-erythrocytic 1)
- GMDS (GDP-mannose 4,6-dehydratase)
- IGFBP1 (insulin like growth factor binding protein 1)
- EPS8 (EGFR pathway substrate 8, signaling adaptor)
- IQSEC1 (IQ motif and Sec7 domain ArfGEF 1)
- ZFAND3 (zinc finger AN1-type containing 3)
- KDM3A (lysine demethylase 3A)
- LPIN2 (lipin 2)
- G3BP1 (G3BP stress granule assembly factor 1)
- FXR1 (FMR1 autosomal homolog 1)
- UBQLN1 (ubiquilin 1)
- ATP2B1 (ATPase plasma membrane Ca2+ transporting 1)
- RAB10 (RAB10, member RAS oncogene family)
- RPS6KA3 (ribosomal protein S6 kinase A3)
- TOP1 (DNA topoisomerase I)
- SH3RF1 (SH3 domain containing ring finger 1)
- FAM13A (family with sequence similarity 13 member A)
- NAP1L1 (nucleosome assembly protein 1 like 1)
- PKP4 (plakophilin 4)
- CRIM1 (cysteine rich transmembrane BMP regulator 1)
- KIF5B (kinesin family member 5B)
- GOLGA4 (golgin A4)
- ARHGAP12 (Rho GTPase activating protein 12)
- PUM2 (pumilio RNA binding family member 2)
- FOXP1 (forkhead box P1)
- RAB3GAP1 (RAB3 GTPase activating protein catalytic subunit 1)
- OSBPL8 (oxysterol binding protein like 8)
- LPP (LIM domain containing preferred translocation partner in lipoma)
- SORBS1 (sorbin and SH3 domain containing 1)
- DNAJB1 (DnaJ heat shock protein family (Hsp40) member B1)
- BSG (basigin (Ok blood group))
- ERO1A (endoplasmic reticulum oxidoreductase 1 alpha)
- PPP6R3 (protein phosphatase 6 regulatory subunit 3)
- EZR (ezrin)
- GOLM2 (golgi membrane protein 2)
- SCAF8 (SR-related CTD associated factor 8)
- QKI (QKI, KH domain containing RNA binding)
- OLA1 (Obg like ATPase 1)
- CCT4 (chaperonin containing TCP1 subunit 4)
- MAP4K4 (mitogen-activated protein kinase kinase kinase kinase 4)
- TRA2A (transformer 2 alpha homolog)
- GAPDH (glyceraldehyde-3-phosphate dehydrogenase)
- EPB41L2 (erythrocyte membrane protein band 4.1 like 2)
- MAP3K2 (mitogen-activated protein kinase kinase kinase 2)
- LOC112694756 (uncharaterized LOC112694756)
- ELL2 (elongation factor for RNA polymerase II 2)
- SEC31A (SEC31 homolog A, COPII component)
- IGF2BP2 (insulin like growth factor 2 mRNA binding protein 2)
- TBC1D22A (TBC1 domain family member 22A)
- HSPA1A (heat shock protein family A (Hsp70) member 1A)
- EIF5B (eukaryotic translation initiation factor 5B)
- PTBP2 (polypyrimidine tract binding protein 2)
- UBE2D3 (ubiquitin conjugating enzyme E2 D3)
- GAREM1 (GRB2 associated regulator of MAPK1 subtype 1)
- TOMM20 (translocase of outer mitochondrial membrane 20)
- SLC4A7 (solute carrier family 4 member 7)

Decreased expression (100):
- GPC6 (glypican 6)
- EHBP1 (EH domain binding protein 1)
- MAGI2 (membrane associated guanylate kinase, WW and PDZ domain containing 2)
- TPT1 (tumor protein, translationally-controlled 1)
- ITPR2 (inositol 1,4,5-trisphosphate receptor type 2)
- RERE (arginine-glutamic acid dipeptide repeats)
- NPAS2 (neuronal PAS domain protein 2)
- NKD1 (NKD inhibitor of Wnt signaling pathway 1)
- ROCK2 (Rho associated coiled-coil containing protein kinase 2)
- RRBP1 (ribosome binding protein 1)
- FN1 (fibronectin 1)
- TMEM123 (transmembrane protein 123)
- MAML2 (mastermind like transcriptional coactivator 2)
- RPS27A (ribosomal protein S27a)
- SERPINA3 (serpin family A member 3)
- VCL (vinculin)
- MCL1 (MCL1 apoptosis regulator, BCL2 family member)
- FBF1 (Fas binding factor 1)
- CP (ceruloplasmin)
- CAMK2N1 (calcium/calmodulin dependent protein kinase II inhibitor 1)
- SNTB1 (syntrophin beta 1)
- ACSL4 (acyl-CoA synthetase long chain family member 4)
- EML4 (EMAP like 4)
- PTCHD4 (patched domain containing 4)
- SLC38A2 (solute carrier family 38 member 2)
- APOB (apolipoprotein B)
- TM4SF1 (transmembrane 4 L six family member 1)
- TFPI (tissue factor pathway inhibitor)
- APOA2 (apolipoprotein A2)
- ITGA1 (integrin subunit alpha 1)
- SCD (stearoyl-CoA desaturase)
- BMPR2 (bone morphogenetic protein receptor type 2)
- ZBTB20 (zinc finger and BTB domain containing 20)
- SOX5 (SRY-box transcription factor 5)
- FTL (ferritin light chain)
- FILIP1L (filamin A interacting protein 1 like)
- PGK1 (phosphoglycerate kinase 1)
- TANC1 (tetratricopeptide repeat, ankyrin repeat and coiled-coil containing 1)
- ZMYND8 (zinc finger MYND-type containing 8)
- UBE2D2 (ubiquitin conjugating enzyme E2 D2)
- PEG10 (paternally expressed 10)
- ZHX2 (zinc fingers and homeoboxes 2)
- LRMDA (leucine rich melanocyte differentiation associated)
- HSP90B1 (heat shock protein 90 beta family member 1)
- COBLL1 (cordon-bleu WH2 repeat protein like 1)
- MAGI3 (membrane associated guanylate kinase, WW and PDZ domain containing 3)
- TIMP1 (TIMP metallopeptidase inhibitor 1)
- OSMR (oncostatin M receptor)
- NDRG1 (N-myc downstream regulated 1)
- GK (glycerol kinase)
- BCL2L1 (BCL2 like 1)
- RPL9 (ribosomal protein L9)
- TTC28 (tetratricopeptide repeat domain 28)
- HNRNPH1 (heterogeneous nuclear ribonucleoprotein H1)
- TUT4 (terminal uridylyl transferase 4)
- NHSL1 (NHS like 1)
- RNF213 (ring finger protein 213)
- MALT1 (MALT1 paracaspase)
- STXBP5 (syntaxin binding protein 5)
- HSPA5 (heat shock protein family A (Hsp70) member 5)
- C3 (complement C3)
- PLA2G2A (phospholipase A2 group IIA)
- ADGRG6 (adhesion G protein-coupled receptor G6)
- PRELID2 (PRELI domain containing 2)
- CFB (complement factor B)
- ATM (ATM serine/threonine kinase)
- BRAF (B-Raf proto-oncogene, serine/threonine kinase)
- RIGI (RNA sensor RIG-I)
- ZKSCAN1 (zinc finger with KRAB and SCAN domains 1)
- ECE1 (endothelin converting enzyme 1)
- BNIP3L (BCL2 interacting protein 3 like)
- KLHL5 (kelch like family member 5)
- UBXN4 (UBX domain protein 4)
- RPL31 (ribosomal protein L31)
- PTTG1IP (PTTG1 interacting protein)
- SLC7A2 (solute carrier family 7 member 2)
- ARF1 (ARF GTPase 1)
- EIF4G3 (eukaryotic translation initiation factor 4 gamma 3)
- ZFHX3 (zinc finger homeobox 3)
- RPL36 (ribosomal protein L36)
- DOK6 (docking protein 6)
- MSI2 (musashi RNA binding protein 2)
- SPATS2L (spermatogenesis associated serine rich 2 like)
- ANKRD11 (ankyrin repeat domain 11)
- KDM3B (lysine demethylase 3B)
- CTNND1 (catenin delta 1)
- AMBP (alpha-1-microglobulin/bikunin precursor)
- TMSB10 (thymosin beta 10)
- CDKAL1 (CDKAL1 threonylcarbamoyladenosine tRNA methylthiotransferase)
- GNB1 (G protein subunit beta 1)
- IST1 (IST1 factor associated with ESCRT-III)
- UTRN (utrophin)
- WNK1 (WNK lysine deficient protein kinase 1)
- DNAAF9 (dynein axonemal assembly factor 9)
- KPNB1 (karyopherin subunit beta 1)
- SLC6A14 (solute carrier family 6 member 14)
- C5 (complement C5)
- SMAD3 (SMAD family member 3)
- RNF19A (ring finger protein 19A, RBR E3 ubiquitin protein ligase)
- TPM1 (tropomyosin 1)
